cefalotin
Homo sapiens, DSigDB

Evidence: expression signature from Connectivity Map microarrays

Down in HL60 cells (64):
- AMD1 (adenosylmethionine decarboxylase 1)
- ANXA4 (annexin A4)
- AP3B1 (adaptor related protein complex 3 subunit beta 1)
- ATP13A1 (ATPase 13A1)
- BAG2 (BAG cochaperone 2)
- BMI1 (BMI1 proto-oncogene, polycomb ring finger)
- CALU (calumenin)
- CDK9 (cyclin dependent kinase 9)
- CLPTM1 (CLPTM1 regulator of GABA type A receptor forward trafficking)
- COMMD10 (COMM domain containing 10)
- COMMD3-BMI1 (COMMD3-BMI1 readthrough)
- DDX19A (DEAD-box helicase 19A)
- DDX31 (DEAD-box helicase 31)
- DDX3X (DEAD-box helicase 3 X-linked)
- DPH3P1 (diphthamide biosynthesis 3 pseudogene 1)
- ECT2 (epithelial cell transforming 2)
- ELP5 (elongator acetyltransferase complex subunit 5)
- GGA2 (golgi associated, gamma adaptin ear containing, ARF binding protein 2)
- GLOD4 (glyoxalase domain containing 4)
- GMCL1 (germ cell-less 1, spermatogenesis associated)
- GRK2 (G protein-coupled receptor kinase 2)
- ILF3 (interleukin enhancer binding factor 3)
- KPNA1 (karyopherin subunit alpha 1)
- KRIT1 (KRIT1 ankyrin repeat containing)
- LACTB2 (lactamase beta 2)
- LDAH (lipid droplet associated hydrolase)
- LSM5 (LSM5 homolog, U6 small nuclear RNA and mRNA degradation associated)
- MARCHF7 (membrane associated ring-CH-type finger 7)
- MAT2A (methionine adenosyltransferase 2A)
- MBNL1 (muscleblind like splicing regulator 1)
- METTL13 (methyltransferase 13, eEF1A N-terminus and K55)
- MIA3 (MIA SH3 domain ER export factor 3)
- NADK (NAD kinase)
- NOTCH2 (notch receptor 2)
- NRAS (NRAS proto-oncogene, GTPase)
- OPA1 (OPA1 mitochondrial dynamin like GTPase)
- PNO1 (partner of NOB1 homolog)
- PRP4K (pre-mRNA processing factor kinase PRP4K)
- PRR3 (proline rich 3)
- PWP2 (PWP2 small subunit processome component)
- QTRT1 (queuine tRNA-ribosyltransferase catalytic subunit 1)
- RHOT2 (ras homolog family member T2)
- RIOX2 (ribosomal oxygenase 2)
- SKIC3 (SKI3 subunit of superkiller complex)
- SLC25A38 (solute carrier family 25 member 38)
- SLC39A6 (solute carrier family 39 member 6)
- SMARCA4 (SWI/SNF related BAF chromatin remodeling complex subunit ATPase 4)
- SPTLC1 (serine palmitoyltransferase long chain base subunit 1)
- TCF4 (transcription factor 4)
- TCFL5 (transcription factor like 5)
- TPD52 (tumor protein D52)
- TRMT2B (tRNA methyltransferase 2B)
- TSEN2 (tRNA splicing endonuclease subunit 2)
- TSN (translin)
- TUBGCP4 (tubulin gamma complex component 4)
- UBE2L3 (ubiquitin conjugating enzyme E2 L3)
- UBE3A (ubiquitin protein ligase E3A)
- VAMP3 (vesicle associated membrane protein 3)
- VPS54 (VPS54 subunit of GARP complex)
- XPO7 (exportin 7)
- ZCCHC2 (zinc finger CCHC-type containing 2)
- ZNF143 (zinc finger protein 143)
- ZNF45 (zinc finger protein 45)
- ZZZ3 (zinc finger ZZ-type containing 3)

Up in HL60 cells (73):
ABO, ASAH1, CACNB4, CALD1, CC2D1A, CEP112, DMP1, DUSP4, EEA1, FGFR2, FHL1, GABBR2, GAGE1, GAGE12C, GAGE12D, GAGE12E, GAGE12F, GAGE12G, GAGE12H, GAGE12I, GAGE12J, GAGE2A, GAGE2B, GAGE2C, GAGE2D,
GAGE2E, GAGE3, GAGE4, GAGE5, GAGE6, GAGE7, GAGE8, GRM8, IFT74, IGLC1, IL1RN, KCND3, LAMB4, LIMD1, MTMR7, MUC5AC, MUC5B, MYL9, NF2, NKX2-1, PBRM1, PDE4D, PHF2, PHF3, PMS2P4,
POLH, PRB1, PTGER3, RAB22A, RBPMS, RPGR, RPS11, SEMA6A, SEMG2, SIX3, SMR3B, SPACA9, SPATA1, SPTLC3, SSX1, TF, TFAP2A, TNP2, TRO, UTP14A, VPS16, ZNF214, ZNF440
